# 14d OPZ

Organism: Rattus norvegicus
Source: Enrichr library TG GATES 2020
Set type: genes differentially expressed in rat or human cells and tissues after a compound
Resource: https://toxico.nibiohn.go.jp/english/

Genes (690):
2610008E11Rikl, Aass, Abcb1a, Abcb6, Abcc3, Abhd1, Abhd2, Abhd4, Acad9, Dap, Acer3, Acox3, Acsf2, Acsl5, Acsm2, Acsm3, Adgre1, Adgrf5, Adgrg2, Adgrl4, Adipor2, Adora2b, Adra2b, Aff4, Agtr1a,
Agxt, Ahctf1, Ak4, Akap1, Akap11, Akap8l, Akr1c3l1, Akr1d1, Akr7a3, Aldh1a1, Aldh1a7, Aldh3a1, Ambra1, Ang, Angptl4, Ankhd1, Ankrd13c, Ano10, Ano7, Antxr2, Anxa7, Ap1s2, Aplnr, Apoa4, Apoa5,
Apol9a, Apom, App, Appbp2, Aqp1, Aqp7, Arhgap12, Arhgap6, Arid4b, Arl6ip1, Asb5, Asl, Asns, Aspg, Atg14, Atoh8, Atp2c1, Atp5if1, Atp8b2, Avl9, Avpi1, Bcl11a, Bcl6b, Bdh2, Bfar,
Bmf, Bmp2k, Bmp5, Bola3, Borcs8, Brd4, Btbd1, C11h21orf91, C1h19orf47, C2cd2l, C4h2orf68, Ca2, Ca3, Camk2d, Cav2, Cavin3, Ccn4, Ccnb1, Ccnd1, Ccndbp1, Ccno, Cd14, Cd163, Cd276, Cd38,
Cd5l, Cd99, Cdk12, Cdkn1a, Cdkn1b, Cdkn2aip, Ceacam1, Cebpg, Cemip, Cenpv, Chac2, Chchd6, Chd1, Chd1l, Chic1, Chsy1, Cib2, Cidea, Cimap1b, Cldn10, Cldn25, Clk2, Cltb, Cmya5, Cnot7,
Col14a1, Col1a2, Col5a2, Col6a1, Colec11, Comtd1, Copz2, Coq10a, Cpsf6, Crebzf, Creg1, Crem, Cryab, Cryl1, Crym, Csrp1, Cst3, Cstf2t, Ctf1, Ctsa, Ctsd, Cul3, Cxcl12, Cyb5b, Cyfip2,
Cyp17a1, Cyp1a1, Cyp1a2, Cyp2d3, Cyp2d4, Cyp2j4, Cyp2t1, Cyp3a23-3a1, Cyp3a9, Cyp4a1, Cyp4a3, Cyp4v3, Cystm1, Cyth1, Dab1, Dcakd, Ddc, Ddi2, Dennd1b, Deptor, Dhdds, Dipk2a, Dnajb1, Dnajc14, Dpf2,
Dstl1, Dtwd2, Dtx3l, Dusp6, Dyrk2, Eea1, Eeig1, Eepd1, Egln3, Ehbp1, Eif2ak2, Elapor1, Elfn2, Elovl5, Emp1, Enc1, Entpd5, Epg5, Epha2, Ephb6, Ephx1, Ephx2, Esf1, Etv3, Exosc10,
Extl1, Fabp2, Fabp4, Fads2, Fahd1, Fam185a, Fastkd5, Fbxo33, Fcna, Fem1c, Fga, Fkbp11, Fkbp8, Fpgs, Frmd6, Frs2, Fubp1, Fxr1, Fzd1, Gaa, Gata4, Gbgt1, Gchfr, Ggt1, Ghrl,
Gjd3, Gldc, Gls2, Glyctk, Gnat3, Gne, Gnmt, Golm1, Got1, Gpbp1, Gpld1, Gpr108, Gpx2, Grin2c, Gsdmd, Gsn, Gsr, Gsta3, Gstm2, Gsta4, Gstm3, Gstm4, Gstm7, Gstp1, Gstp3, Gstt1,
Gstt3, Gucd1, Gucy1b1, H1f0, H6pd, Hamp, Hcfc2, Hdac2, Hdip1, Hebp2, Heca, Helz2, Hexim1, Hgd, Hibch, Hnf1a, Hnf4a, Hnrnpa2b1, Hpcal4, Hprt1, Hsd17b7, Htra1, Hyal3, Hyls1, Ibtk,
Icam2, Icoslg, Id3, Id4, Ier2, IFI211, Ifi27l2a, Ifitm3, Ifnar1, Ift122, Igf2bp3, Igfals, Igfbp3, Il17ra, Il1a, Il33, INF2Q, Inhba, Inhbc, Ints6, Ipo11, Irf2bp2, Isg20, Itpr1, Ivd,
Jcad, Kat6a, Kcnh4, Kcnj15, Kcnk9, Kctd6, Kdm5b, Kdm7a, Kif26b, Kif3c, Klf9, Klhl25, Kmo, Kng2, Krt87, Kxd1, Kynu, Lama3, Lamp2, Lats1, Ldhd, Lima1, Lin52, Lin7a, Lipc,
LOC100911030, LOC100911506, LOC100912041, LOC100912602, LOC102550606, LOC102551966, LOC102552343, LOC102554026, LOC134484068, LOC501038, Lox, Lpin2, Lrat, Lrrc51, Lrrn4, Lsm14a, Ltbp1, Ltbp4, Luc7l1, Lysmd3, Mab21l3, Macrod2, Mafb, Magee1, Manba,
Maoa, Marcks, Mbd6, Mbnl2, Mbp, Mcl1, Mdfic, Med12, Mef2a, Metap1d, Mfap3, Mgat4b, Mgp, Mgst2, Mlec, Mmd2, Mmp2, MOBQ4, Mphosph8, Mrpl49, Mrps33, Mt2, Mtmr7, Myd88, Myh10,
Myh7b, Myo10, Myo1b, Myorg, Mysm1, N4bp2, Naga, Nap1l1, Nat8f5, Nck1, Ncoa4, Ncoa5, Nectin3, Neurl3, Nhlrc2, Nipal2, Nlk, Nnmt, Nol3, Nop53, Nox4, Npas2, Slc66a2, Nqo1, Nr1h4,
Nr1i3, Nr3c1, Nrep, Nsmce3, Nt5e, Nup88, Nutf2, Nxt2, Oaf, Obi1, Ola1, Olr59, Onecut2, Osbpl8, Osgepl1, Osgin2, Otub2, Otud1, P2ry1, Palm2akap2, Pamr1, Papss2, Paqr9, Pard3, Parva,
Pcf11, Pcmtd2, Pcp4, Pcsk5, Pdcl1-ps1, Pdcl3, Pdgfra, Pdgfrb, Pdp2, Pds5b, Pebp1, Pemt, Pf4, Pggt1b, Pgrmc2, Phgdh, Phlda3, Pik3r1, Pikfyve, Pip4p2, Pitpnc1, Pkib, Pklr, Pla2g12a, Pla2g2d,
Pla2g6, Plcxd2, Pld4, Plekhb1, Plin2, Plin3, Pltp, Pm20d1, Pmm1, Pnisr, Pold4, Polr3g, Poteml2, Pou2f2, Ppl, Ppp1r12a, Ppp1r2, Ppp1r3b, Ppp3cb, Ppp4r2, Ppp4r3b, Pptc7, Praf2, Prdx6-ps2, Prkab1,
Prkd3, Procr, Prodh1, Prodh2, Prpf38b, Prpf4b, Prss23, Psat1, Psmb3, Psmb7, Psmd14, Psmd2, Ptgr1, Pth1r, Ptpn12, Ptprf, Ptprk, Ptprm, Ptpro, Ptprs, Pum2, Pygl, R3hdm2, Rab1b, Rab3d,
Ranbp6, Raph1, Rb1, RBM12B1, Rbm15, Rbms1, Rbp1, Rbpj, Rcan2, Rdx, Reep5, Reep6, Rexo2, Rgs3, Rimoc1, Rnase4, Rnd3, Rnf111, Rnf141, Rnf144b, Rnf19a, Rnf217, Rnf39, Rsbn1, Rsrc2,
RT1-S3, Sat2, Sbspon, Scaf11, Scd, Scpep1, Sds, Sec14l2, Selenbp1, Selenop, Sema3c, Sema6d, Senp7, Serinc5, Serpina6, Serpinh1, Sesn2, Sfpq, Shb, Shf, Sik2, Slc12a7, Slc17a1, Slc17a2, Slc17a3,
Slc22a7, Slc22a8, Slc25a13, Slc25a15, Slc25a25, Slc25a51l1, Slc30a1, Slc30a10, Slc35a3, Slc37a4, Slc38a2, Slc38a4, Slc39a8, Ca1, Slc43a1, Slc48a1, Slc66a3, Slc6a13, Slc6a6, Slc6a9, Slc7a7, Slco1a6, Smad1, Smad7, Smc6,
Smoc1, Snx10, Socs5, Sowahc, Sparc, Sparcl1, Spin2b, Spink1, Spmip11, Srd5a1, Sri, Srsf1, Srsf6, Ssx2ip, St3gal1, St6gal1, St6galnac4, Stac3, Stard10, Stard3nl, Steap3, Steap4, Styxl1, Sugct, Sulf2,
Sult2a6, Sumf2, Syf2, Sync, Syncrip, Syt7, Tada1, Taf4, Tank, Tbpl1, Tcea3, Tcf7l2, Tent5c, Terf1, Tet3, Tfrc, Tgfbi, Tgfbr1, TIC1, Tk1, Tkfc, Tlk2, Tmem140, Tmem150c, TMEM167,
Tmem212, Tmem38b, Tmem47, Tmem97, Tnrc6a, Tnrc6c, Tob2, Tpst1, Trhde, Trim37, Trip10, Tslig2, Tspyl1, Ttpal, Tusc3, Ube2e3, Ube3a, Ubl4a, Ugt2a1, Ugt2b1, Ugt2b34, Ugt2b34l1, Ugt2b7, Usf2, Usf3,
Usp1, Usp38, Vamp7, Vezf1, Vnn1, Wac-ps1, Wapl, Wasf1, Wdfy3, Wee1, Wfdc21, Wipf1, Wsb1, Wwp1, Xrn1, Yipf3, Ypel3, Ythdf3, Zbtb18, Zbtb39, Zc3h11a, Zcchc14, Zcchc24, Zdhhc2, Zfhx3,
Zfp266, Zfp318, Zfp518b, Zfp579, Zfp61, Zfp68, Zfp830, Zfp84, Zfr, Zfx, Zkscan3, Zmym4, Zswim8, Zwint
